Trimetrexate_LS 180
Homo sapiens, Harmonizome dataset Tahoe Therapeutics Tahoe 100M Perturbation Atlas

Trimetrexate perturbation in LS 180 cell line (Tahoe Therapeutics)

Set type: drug perturbation
Association: gene-drug perturbation associations by differential expression of gene following drug perturbation
Measurement: gene expression by RNA-seq

Increased expression (100):
- HSP90AA1 (heat shock protein 90 alpha family class A member 1)
- RPS6 (ribosomal protein S6)
- RPS12 (ribosomal protein S12)
- MYO1E (myosin IE)
- TMSB10 (thymosin beta 10)
- RPS2 (ribosomal protein S2)
- RPS26 (ribosomal protein S26)
- LGR4 (leucine rich repeat containing G protein-coupled receptor 4)
- ONECUT3 (one cut homeobox 3)
- PDLIM5 (PDZ and LIM domain 5)
- RPS8 (ribosomal protein S8)
- RPL26 (ribosomal protein L26)
- RPS19 (ribosomal protein S19)
- FTL (ferritin light chain)
- MUC6 (mucin 6, oligomeric mucus/gel-forming (gene/pseudogene))
- AREG (amphiregulin)
- SLC12A2 (solute carrier family 12 member 2)
- EXT1 (exostosin glycosyltransferase 1)
- NFAT5 (nuclear factor of activated T cells 5)
- RPS17 (ribosomal protein S17)
- VEGFA (vascular endothelial growth factor A)
- RPLP2 (ribosomal protein lateral stalk subunit P2)
- RPS21 (ribosomal protein S21)
- CD55 (CD55 molecule (Cromer blood group))
- LMO7 (LIM domain 7)
- SLCO1B3-SLCO1B7 (SLCO1B3-SLCO1B7 readthrough)
- RPL12 (ribosomal protein L12)
- MBNL1 (muscleblind like splicing regulator 1)
- EGFR (epidermal growth factor receptor)
- MUC13 (mucin 13, cell surface associated)
- APLP2 (amyloid beta precursor like protein 2)
- RPL36 (ribosomal protein L36)
- RPS3 (ribosomal protein S3)
- RPL18 (ribosomal protein L18)
- MGAT5 (alpha-1,6-mannosylglycoprotein 6-beta-N-acetylglucosaminyltransferase)
- ABHD2 (abhydrolase domain containing 2, acylglycerol lipase)
- RPS27 (ribosomal protein S27)
- FAT1 (FAT atypical cadherin 1)
- TXNIP (thioredoxin interacting protein)
- SYNE2 (spectrin repeat containing nuclear envelope protein 2)
- TBC1D8 (TBC1 domain family member 8)
- DIAPH3 (diaphanous related formin 3)
- ASTN2 (astrotactin 2)
- POTEF (POTE ankyrin domain family member F)
- ZSWIM6 (zinc finger SWIM-type containing 6)
- PTPRK (protein tyrosine phosphatase receptor type K)
- SLC38A2 (solute carrier family 38 member 2)
- PPP3CA (protein phosphatase 3 catalytic subunit alpha)
- RRM2 (ribonucleotide reductase regulatory subunit M2)
- NRXN3 (neurexin 3)
- MAGI3 (membrane associated guanylate kinase, WW and PDZ domain containing 3)
- CYP3A5 (cytochrome P450 family 3 subfamily A member 5)
- SIK3 (SIK family kinase 3)
- CD47 (CD47 molecule)
- GAREM1 (GRB2 associated regulator of MAPK1 subtype 1)
- ATAD2 (ATPase family AAA domain containing 2)
- MYL6 (myosin light chain 6)
- IFI27 (interferon alpha inducible protein 27)
- TGFBR3 (transforming growth factor beta receptor 3)
- SPIDR (scaffold protein involved in DNA repair)
- VMP1 (vacuole membrane protein 1)
- RPL23 (ribosomal protein L23)
- CRIM1 (cysteine rich transmembrane BMP regulator 1)
- EIF4G1 (eukaryotic translation initiation factor 4 gamma 1)
- OGDH (oxoglutarate dehydrogenase)
- UACA (uveal autoantigen with coiled-coil domains and ankyrin repeats)
- PCDH9 (protocadherin 9)
- SMYD3 (SET and MYND domain containing 3)
- HSP90AB1 (heat shock protein 90 alpha family class B member 1)
- CLCN3 (Cl-/H+ antiporter 3)
- GLS2 (glutaminase 2)
- RPL32 (ribosomal protein L32)
- TRAPPC9 (trafficking protein particle complex subunit 9)
- DNAJC1 (DnaJ heat shock protein family (Hsp40) member C1)
- RPL37A (ribosomal protein L37a)
- RIPK1 (receptor interacting serine/threonine kinase 1)
- YWHAH (tyrosine 3-monooxygenase/tryptophan 5-monooxygenase activation protein eta)
- HSPA8 (heat shock protein family A (Hsp70) member 8)
- SIPA1L2 (signal induced proliferation associated 1 like 2)
- MRPS6 (mitochondrial ribosomal protein S6)
- NR4A2 (nuclear receptor subfamily 4 group A member 2)
- SON (SON DNA and RNA binding protein)
- RPL28 (ribosomal protein L28)
- SLC1A1 (solute carrier family 1 member 1)
- PNN (pinin, desmosome associated protein)
- GPBP1 (GC-rich promoter binding protein 1)
- BAIAP2L1 (BAR/IMD domain containing adaptor protein 2 like 1)
- SOX9 (SRY-box transcription factor 9)
- GPX4 (glutathione peroxidase 4)
- ZFP36 (ZFP36 zinc finger CCCH-type)
- TTC19 (tetratricopeptide repeat domain 19)
- AKAP13 (A-kinase anchoring protein 13)
- SLC2A13 (solute carrier family 2 member 13)
- FOS (Fos proto-oncogene, AP-1 transcription factor subunit)
- CXCL8 (C-X-C motif chemokine ligand 8)
- CATSPERB (catsper channel auxiliary subunit beta)
- RPL37 (ribosomal protein L37)
- CCSER1 (coiled-coil serine rich protein 1)
- BNIP3L (BCL2 interacting protein 3 like)
- GIGYF2 (GRB10 interacting GYF protein 2)

Decreased expression (100):
PTMA, HSPA5, PABPC1, ANXA2, ATP1B1, HSP90B1, NALF1, GOLGA4, MDM2, GAPDH, SLC7A11, GCC2, AHNAK, KRT8, TPT1, ITGA6, TNFRSF10B, KRT18, SCD, RBM39, CCNY, DSCAM, NDRG1, KDM3A, HNRNPA1,
NPSR1, PGK1, WDR45B, OGA, GFPT1, SBF2, CANX, NCOR1, AGR2, DSG2, GMDS, PPP2R2A, FAM13A, EPCAM, PAN3, ERO1A, CLTC, LDHA, NF1, TMEM123, AP3B1, ZFAND3, CEMIP, KDM7A, PERP,
H1-0, RPS24, RPL35A, EREG, ARL6IP1, RAB1A, CD2AP, RRBP1, RBPJ, USP3, SETD5, ANTXR2, MBNL2, LAMB3, PNISR, UBA6, WAC, ARFGEF2, PIGR, GRIN2B, HNRNPA2B1, MUC5AC, RTN4, VDAC1, KIAA1217,
SLC35A3, HSPD1, RAB6A, GPHN, AGAP1, MAP4, INSIG1, ANKRD11, ANKHD1, HSD17B12, TAF1D, NPM1, FERMT1, GNB1, HMGB1, TBL1XR1, BTG1, AFF4, CENPF, TFRC, SOS1, KDM4C, SSH2, PPARG, TFF3
